Organism: Homo sapiens
Source: Harmonizome dataset LINCS L1000 CMAP CRISPR Knockout Consensus Signatures
Set type: gene perturbation
Association: gene-gene associations by differential expression of gene A following perturbation of gene B
Measurement: gene expression by L1000 assay

Increased expression (250):
SSBP2, IFI27, IFI6, ISG15, HSPB1, IFI44L, IFIT1, MX1, PTGS2, SAT1, IFI44, MT1F, MT1G, MT1H, NRN1, MT1HL1, MGP, HEY1, CLU, ALCAM, MT1X, AQP1, KYNU, SOX9, HERC6,
GPM6B, TFPI, MT2A, FN1, LY75, ATF3, PROM1, TCIM, MT1E, CASP7, NEBL, IGFBP5, LMO3, FCGBP, OAS1, SLC12A2, LRP4, DKK1, MX2, TM4SF1, SP110, QPRT, IFIH1, TYRP1, DDX11,
APOLD1, CHN2, HERC5, HSPA1A, SERPINA3, FGF13, GSTM3, CADM1, COL9A3, SDC2, SCRG1, MYO1C, FKBP5, IL1R1, SGCE, NCALD, TPBG, AQP3, HS2ST1, LAMP3, RCAN1, IL2RG, EFHD1, DNAJB2, ADAMTS1,
CPT1A, KLF9, LEF1, IFIT3, FABP1, PCDH9, TRPS1, RELN, FABP5, TSC22D1, ADM, DNAJC12, HILPDA, CHPT1, TCF7, ID3, GPRC5A, A2M, KCNN4, TGFBI, TUBB2B, CDKN1A, CXCL14, PLIN2, LAMC2,
TAGLN2, ITM2A, AREG, CP, ZIC1, ACOX2, BMP4, TSPAN8, LAGE3, CXADR, F3, IL6ST, NFIB, CRIP1, UQCRH, FMO4, CFI, CHRNA3, PRPS2, MAL, SLC1A1, GNG5, SYBU, TWIST1, SLC35A3,
ADD3, DAAM1, BCAS1, PDK3, MMD, NEU1, ID4, MVP, RNF43, CHST7, DDX60, TXN, MTUS1, CSRP2, ROBO1, MCUR1, GARS1, SP100, ALDH5A1, CIB1, AHR, MAP7, MANSC1, SLC26A2, ACKR1,
PEX2, EFNA1, FBP1, NUDT9, PMAIP1, TFDP2, DAXX, MT1M, PRSS3, GSTZ1, DEFB1, CCL21, JAM2, SLC4A4, CERS6, TUBB2A, BST2, SPINK2, SLC15A2, PLK1, GPX2, RNASE6, PSMB8, MRPL40, SDC4,
PLSCR1, BDH2, OAS2, LIMS1, CD59, SELE, ZMAT3, TMT1A, S100A14, PLPPR4, ARAP2, EPB41L4B, IGSF3, IRF7, SERINC5, SFN, ABCG1, ERAP2, NRCAM, SNHG32, RELB, APOC2, MAOB, NDRG1, CCDC28A,
C1orf115, CD93, ARB2A, HSP90AA1, COLEC12, CMAHP, SFTPC, DKK4, IFITM1, HOMER1, GUCY1A1, UQCRC2, HMGCS1, ARL4A, PPCS, DPEP1, PSMD4, OAS3, IFIT5, DRC9, GJA1, ITGB4, S100A2, ABCA8, CGGBP1,
HMGCS2, SH3BGR, CFH, EIF4EBP1, GPM6A, CYBRD1, IDS, SOBP, S100B, ERG, BTN3A2, HSPE1, DMD, GRB7, RHOBTB3, IFI30, SLC2A10, TREM1, PERP, IGFBP4, TSKU, CST1, KCNQ1, GATM, GGPS1

Decreased expression (249):
FIS1, WASHC4, MS4A3, FBXO11, TMEM158, XIC, SFRP4, WT1, CRISP3, ADO, ASPN, PRDX2, HLA-DQA1, PRTN3, ELANE, LGR4, S100A12, CEACAM8, ARMCX1, CCR2, MMP1, MYH2, PYCARD, KRT13, WASF1,
SFRP1, GNA11, PFKM, PTGER3, S100A4, CCND2, SLC2A5, PLAAT1, P3H2, CHAC1, TNNT1, MEIS2, EIF4G3, GATA2, CUX1, TFF1, SOX11, AKR1B1, CXCL11, FHOD3, LRRC15, ARID1A, SERPINF1, CALD1, SIRPA,
CXCL9, PIK3CD, NKG7, DEFA4, MYBPC2, IPO5, TGM2, AZU1, PTPRE, RFC5, LMNB2, MLXIP, GSAP, PTN, SCD, COL4A6, DNMT1, MBL2, ZDHHC13, CA3, BUB1B, POLR2L, PAGE4, RTN2, TAGLN,
AKR7A2, RAD51AP1, RRM2, PRG2, MSLN, PXDN, ODC1, PAFAH1B1, CASP10, AURKB, SMAD7, NXN, ATP2A2, MYH1, PTK2, SHMT2, RARRES2, TM7SF2, PDZK1IP1, NOTCH1, CSRP3, ANKRD11, HERC2, CTBP2, SYNE3,
MTCL1, TXLNA, MPO, COL4A3, COL4A5, CAMP, MNDA, ZNF423, CAV1, TCERG1, PTP4A3, FXYD6, ALDH1A2, HAS2, KIF23, ELAC2, EEF1A2, ME1, OLFM4, PTGIS, XCL1, FGD6, MYL2, LOXL1, NELL2,
PDLIM5, FUT1, TCN1, MFAP5, SUB1, ITGAM, SPINT2, TENM4, PLCB3, NLRP2, GALNT14, ANXA3, RPL10, MMP8, TYMS, FEN1, DGKZ, GYS1, PAFAH1B3, LRP8, NBL1, TTN, CLDN1, PLN, COL11A1,
BNIP2, NLGN1, SPDL1, ZNF512B, MAD2L1, TPM3, COL10A1, TNNC1, GZMK, FASN, PLK2, TRIB2, MSMB, FBXO5, TIMP3, FOXM1, ISYNA1, CALCA, EIF4G1, CAV2, TRDN, NT5DC2, RAP2B, FZD2, CCL4,
KLHL41, CDC6, PLXNA1, TARDBP, FCN1, RAB2A, AHDC1, SERPINB7, SLC39A6, NACC2, ACSL1, DBF4, FABP6, TRRAP, NHERF1, MYH6, TNFRSF25, TNS3, ARG2, CKM, PHB2, ESR1, HOXA11, SDC1, LGALS2,
MYH7, ALDH1A1, AMOTL2, ZFPM2, SLC35E2B, HNRNPAB, CUL1, FBLN1, MSL2, KLF13, PKP2, SLC3A1, TOR4A, TK1, RXRA, SNHG14, EIF3B, UQCRFS1, COL16A1, SLFN12, ANXA4, CLEC11A, MLF2, LPCAT1, TPSAB1,
CLCN4, PIEZO1, GSTA1, UBE2M, SNHG3, CACNA2D2, NEO1, JMJD1C, PDZK1, KDM1A, TENT4A, RTN3, CKAP4, PRKCB, ANP32A, COL8A1, AMPD1, YKT6, DCHS1, GRK5, BNIP3, TBL1X, SH2B3, LGR5

Gene set: PTGIR
prostaglandin I2 (prostacyclin) receptor (IP). The protein encoded by this gene is a member of the G-protein coupled receptor family 1 and has been shown to be a receptor for prostacyclin. Prostacyclin, the major product of cyclooxygenase in macrovascular endothelium, elicits a potent vasodilation and inhibition of platelet aggregation through binding to this receptor. [provided by RefSeq, Jul 2008] (NCBI Entrez Gene Database, 5739)
Link: https://ncbi.nlm.nih.gov/gene/5739
